Organism: Mus musculus
Source: KnockTF
Method: differential expression after knockdown or knockout of a transcription factor or cofactor; direction is not given

Most changed genes, in the source's order (200):
Epha1, Dppa3, Bspry, Cartpt, Etv4, Lhx5, Eya2, Mas1, Klhl25, Gbp2, Hpca, Neurog2, Clvs1, Tdrd5, T, Tmem140, Igsf21, Ccnjl, Nkain4, Sorcs2, Fam236f, Nupr1, Nhlh2, Cblc, Tead4,
Syne1, Bend7, Mfng, Ptn, Dmrtc1b, Dpp6, Hpn, Esrp1, Grhl2, Alg13, Tcea3, AI661453, Lgals3, Ebf3, Zmat4, Dnd1, Pcdhb17, Pla2g10, Ddah1, Thsd7a, Tal2, Rtn1, Zxdc, Fxyd6, Cfc1,
Btbd19, Amn, Kcnj12, Rdh11, Tbc1d2, Sdk1, Pgbd5, Jakmip2, Zc3h11d, Pof1b, Polr3gl, Kcnmb4, Spsb4, Ms4a4d, Sema3f, Ncam1, Foxn4, Ccdc93, F10, Csrnp1, Tnk1, Pitpnm3, Tbr1, Marveld3, Fgfbp1,
Eras, Notch3, Klhl14, Rcan2, Gtsf1l, Cpe, Chrdl1, Esrp2, Wnt11, Smcr8, Pid1, Chgb, Krtap5-2, Pmepa1, Dusp2, Pla2g5, Endod1, Resp18, Stx16, Mst1r, Apc2, Fut10, Ppm1h, Pgr, Insrr,
Mal2, Cntn3, Mapk8ip2, Slc4a1, Nlgn2, Rbp1, Greb1l, Pdzrn4, Palmd, Gxylt1, Trim47, Mkrn1, Krtap5-5, Cd79b, Ptchd1, G0s2, Irx3, Birc7, Cdx2, Cul4b, Klk5, Il12rb1, Slc43a2, Trim69, Rnft2,
Cebpb, Acot1, Adora2b, E2f2, Amhr2, 1700003F12Rik, Rarb, Izumo4, Scube1, Fam162a, Crb1, Ubash3b, Sctr, Il6ra, Pcdhb20, Thy1, Cdh1, Ltbp1, Btbd10, Farp1, Ppp1r9b, Mcl1, Trappc8, Sox1, Erc2,
Cyp7b1, Gstm3, Dcaf12l1, Aoc2, Btn1a1, Marcksl1, Cadps2, Rlim, Gm3279, Ina, Clybl, Smim48, Cth, Romo1, Tmem125, Arhgef10l, Gria4, Insig1, Megf6, Bhlhe41, Elavl3, 1500011B03Rik, Anxa3, Tsc22d3, Gprc5c,
Lmo1, Grb10, Hexim1, Deptor, Hoxa1, Slit3, Chrm2, Isl1, Pcdhb3, She, Afg2a, Ppp1r3g, Pcdhb18, Ubxn2a, Gpr153, Serping1, Camkk1, Grip1, Nefm, Kcnip1, Aldh1a2, Hmga2, Prr11, Bace2, Npas1

Perturbed factor: Sfpq (DataSet_11_229)
